LJP007 A549 24H-INK-128-0.37
Homo sapiens, Enrichr library LINCS L1000 Chem Pert

Set type: genes differentially expressed after treatment with a drug or compound
Resource: https://clue.io/

Up-regulated or higher (35):
- AHNAK (AHNAK nucleoprotein)
- AHNAK2 (AHNAK nucleoprotein 2)
- AMOTL2 (angiomotin like 2)
- BEX3 (brain expressed X-linked 3)
- CAMLG (calcium modulating ligand)
- CD55 (CD55 molecule (Cromer blood group))
- CIRBP (cold inducible RNA binding protein)
- CST1 (cystatin SN)
- CTSD (cathepsin D)
- DCLK1 (doublecortin like kinase 1)
- DEPTOR (DEP domain containing MTOR interacting protein)
- DNAJB2 (DnaJ heat shock protein family (Hsp40) member B2)
- DSG2 (desmoglein 2)
- GALC (galactosylceramidase)
- GATA3 (GATA binding protein 3)
- GPRC5B (G protein-coupled receptor class C group 5 member B)
- HLA-DQA1 (major histocompatibility complex, class II, DQ alpha 1)
- HLA-E (major histocompatibility complex, class I, E)
- IDS (iduronate 2-sulfatase)
- IGBP1 (immunoglobulin binding protein 1)
- IGFBP6 (insulin like growth factor binding protein 6)
- IRS1 (insulin receptor substrate 1)
- KIZ (kizuna centrosomal protein)
- LAMA3 (laminin subunit alpha 3)
- LAMC2 (laminin subunit gamma 2)
- LOX (lysyl oxidase)
- MYLK (myosin light chain kinase)
- NCOR2 (nuclear receptor corepressor 2)
- OPTN (optineurin)
- SERPINE1 (serpin family E member 1)
- SPATA20 (spermatogenesis associated 20)
- TFPI (tissue factor pathway inhibitor)
- TPP1 (tripeptidyl peptidase 1)
- TXNIP (thioredoxin interacting protein)
- WNK1 (WNK lysine deficient protein kinase 1)

Down-regulated or lower (41):
ATAD2, BRCA1, CDC45, CDC7, CDK1, CDK2, CENPU, CIAPIN1, CSRP2, CSTA, DSCC1, DTL, EBP, FHL1, GINS1, GINS2, GINS3, HAT1, LMNB1, LTF, MAD2L1, MARS1, MCM4, MELK, MYCBP,
NCAPD3, NCAPG, NPY, NQO1, PCNA, PHGDH, POLR3K, RAD51, RAD51AP1, RFC4, RRM2, S100A9, SHCBP1, SLC44A4, VRK1, ZWINT
